Organism: Homo sapiens
Source: Harmonizome dataset LINCS L1000 CMAP CRISPR Knockout Consensus Signatures
Set type: gene perturbation
Association: gene-gene associations by differential expression of gene A following perturbation of gene B
Measurement: gene expression by L1000 assay

Increased expression (250):
GNAS, PEG10, AMDHD2, H2AC6, H1-2, IFI6, GPNMB, MX1, SOX9, ZNF395, IFIT1, ATF3, ADM, KRT17, PLAAT3, CADM1, VTCN1, KRT19, EMP1, H2BC5, IFI27, CTSV, IPO13, KLF6, HSPA1A,
TNFRSF12A, REG1A, IFI44L, CLTB, BIK, HK2, HERC6, KRT14, PFKFB3, IFIT3, C21orf91, PERP, ZDHHC6, GJA1, ANGPTL4, SLPI, CNTN1, TIMM22, TFRC, IFI44, KLK5, RRAGC, GADD45A, DEFB1, ZNF91,
PFKL, WLS, HTRA1, DSP, KLK10, CXCL8, ASPH, CDKN1A, CD74, CSRP2, TNFSF10, L1CAM, FADS3, PPP1R15A, DDIT3, TUBB2A, TACSTD2, PNPLA2, MAP7, H2BC12, TCEAL9, KRT16, AUTS2, SWAP70, SUPV3L1,
LTF, ADAMTS1, LGALS4, AP5Z1, INHBB, MVP, LCN2, DOHH, MMD, RIPK4, SAT1, FTH1, GSTM3, GPRC5A, KLK7, CAMK2N1, CST6, RFTN1, SERPINB2, SPATS2L, ANGPTL2, RND3, CXCL14, FOSB, CFB,
PGGHG, SH3GLB1, PPA1, CXADR, DEPP1, SH3GLB2, HSPA6, TIPARP, LAMB3, TFPI2, IGFBP5, CYP17A1, MED15, TUFT1, ATP6V1E1, BHLHE41, KRT5, XIC, SBF1, SH3TC1, NXN, UPF2, BLNK, COL6A2, UCHL3,
FST, MAFF, ISG15, RSAD2, TYMP, CTNND1, UBE2L6, EGFL6, KLK1, HEBP2, JUNB, PRSS23, ATP6V1H, PAX6, MEIS2, KRT23, CCNA1, TNIP1, ANGPT1, HSPB1, NPR1, ANXA4, S100A2, STX7, CA12,
LIMCH1, USP25, CASP2, GBA1LP, EGR1, MARCHF6, TRIM29, TCL1A, GALNT3, TIMP2, ASAP2, HSP90AA1, KRT6B, RAP1B, PLAAT4, EIF3H, PSMF1, HDAC9, NFATC4, INA, CHAC1, H2AC14, PLIN2, DAPK3, CLEC3B,
DPP4, CHGA, EIF6, CRYAB, AOC1, PMAIP1, SHTN1, SGCE, RANGAP1, ATP6V1C1, POLR2D, EIF2S3, ASS1, GSN, STK39, SC5D, IL1R1, PRSS3, H2BC9, GLRX, PUM3, H2AC13, CX3CL1, EPB41L4B, BCL7A,
RTP4, KIF2C, LIMD2, MAP7D1, PLXND1, TFDP2, LHFPL2, SELENOP, PRB1, MXRA5, ARPC4, TMEM132A, HMOX1, PTPRCAP, REXO2, NSA2, RELB, C3, FSTL3, CTSA, RTN4, RASAL1, ANXA11, ARL8B, DNAJA1,
AGPAT2, EYA2, SSBP2, SORT1, HSF1, FOXC1, NDRG1, TMEM184B, GRK2, CRK, DDA1, MORN1, CARMIL1, MYH9, ADD3, LGALS3, LSS, PRODH, CXCL1, OSBPL2, VGLL1, SLIT1, LAMB1, TUBA4A, CCNE1

Decreased expression (249):
USP7, LGALS13, LSM5, ESR1, ZBTB20, BCHE, EIF1AY, KDM5D, TFF3, RPS4Y1, PBX1, PLN, TFPI, TMSB15A, AGR2, ABCG2, SYNGR3, PTPRN2, NTS, HS3ST1, NPY1R, AQP1, NUCKS1, HBB, OLFM1,
ALDH1A2, CYP2B6, DCXR, PDLIM5, ANXA6, ITGA4, NCAPD3, ITM2A, MB, MYH11, SULT1A1, EDNRB, HPGD, NLGN4X, AKAP7, ALDH1A1, MS4A4A, TFF1, FBXO11, COL4A3, IGF1, CHRDL1, NELL2, GIMAP4, MYBPC1,
MYH2, SLC37A4, SORBS1, OIP5, NAT1, TCIM, MYOT, NAAA, CPOX, NID1, AMACR, C7, CADPS2, CDCA4, HSD11B1, NES, SUV39H1, KLHL41, ACTA1, TMEM255A, NOVA1, NEFH, RNASE2, HMGB3, HELLS,
DPYD, CA3, ADGRG2, NR2F2, SUB1, ERLIN2, PCTP, PRDX2, CD93, CSGALNACT1, IL27RA, NDNF, ITK, PRKCA, TSPAN7, TTN, VPS13A, DES, CASP10, FBXO5, MYO5C, AMPD1, WIF1, CCL19, MMP12,
KIF20A, GZMK, SAXO6, CDC20, JADE2, MSANTD2, SLC25A37, GAD1, PHLDA1, KAT7, SACS, ARL4A, CD302, RALGPS2, SUCLG2, CPA3, FGF13, LRRC37A3, MTMR11, PIR, CSRP3, SCAF4, FXYD6, EDEM3, SERPINE2,
MYL1, SAMSN1, CLC, FMO5, SLC22A4, RWDD3, SMPX, KIF18B, TNNT1, HSD17B6, FZD10, ARHGAP6, CEACAM5, MAGEA3, FANCL, TARP, IFT74, LMNB1, GUSBP3, ENO3, CROCCP2, CLEC11A, TRIM14, HGSNAT, DPYSL3,
SERPINB9, MCM9, GNA14, RAPGEF2, PTPRZ1, XK, SLC27A2, LEPR, FIS1, TMEM100, ECI1, RUFY2, NME4, ABHD18, CPEB3, TMEM38B, PDZK1, MYL2, GSTT1, REST, CD1D, TOX3, ZNF274, MEF2C, TAL1,
SLC26A2, PDE4B, FADS1, CENPX, ADO, DENND4A, PDE4D, FCGR2A, SLC44A4, P2RY14, KIF14, VCAN, AQP9, CASQ1, GNE, HMG20B, FAM169A, DMD, RBL1, MYLK, TSPYL1, RUFY3, TNNC1, POLE2, ERG,
TTC19, F8, NEIL3, LARS1, GIMAP6, ANGEL2, ATP5MC2, ATP8A1, DNAJA3, MFHAS1, SHCBP1, LAGE3, ZNF267, TENM1, LONP2, SPAG16, BARD1, MBD1, TBC1D4, TENT5C, S100A12, KIF4A, HOXA10, CCR2, CSAD,
BIRC5, MYH1, GSAP, SLCO1B3, CD69, SPC25, NUP58, DDX3Y, CALCA, PRKDC, MYOM2, CPS1, TNFSF13B, RGS1, CDK13, CSF2RB, PSPH, PKIA, TAGLN, TIMP1, SLC22A3, DLGAP5, NIT2, GREB1

Gene set: SLC12A9
solute carrier family 12, member 9.  (NCBI Entrez Gene Database, 56996)
Link: https://ncbi.nlm.nih.gov/gene/56996
